# CPC012 PC3 6H-geldanamycin-10.0

Organism: Homo sapiens
Source: Enrichr library LINCS L1000 Chem Pert
Set type: genes differentially expressed after treatment with a drug or compound
Resource: https://clue.io/

Up-regulated or higher (39):
- AIMP2 (aminoacyl tRNA synthetase complex interacting multifunctional protein 2)
- AMZ2 (archaelysin family metallopeptidase 2)
- ASIC2 (acid sensing ion channel subunit 2)
- BSPRY (B-box and SPRY domain containing)
- C6orf62 (chromosome 6 open reading frame 62)
- CENPC (centromere protein C)
- CENPM (centromere protein M)
- CEP135 (centrosomal protein 135)
- CEP97 (centrosomal protein 97)
- CLEC4M (C-type lectin domain family 4 member M)
- CPNE6 (copine 6)
- CRB1 (crumbs cell polarity complex component 1)
- DENR (density regulated re-initiation and release factor)
- DICER1 (dicer 1, ribonuclease III)
- DLK2 (delta like non-canonical Notch ligand 2)
- GAPDH (glyceraldehyde-3-phosphate dehydrogenase)
- GHRHR (growth hormone releasing hormone receptor)
- H2AC11 (H2A clustered histone 11)
- HCG4 (HLA complex group 4)
- HSP90B1 (heat shock protein 90 beta family member 1)
- HSPH1 (heat shock protein family H (Hsp110) member 1)
- IGHM (immunoglobulin heavy constant mu)
- LARP1 (La ribonucleoprotein 1, translational regulator)
- LDLR (low density lipoprotein receptor)
- LOXL1 (lysyl oxidase like 1)
- MELK (maternal embryonic leucine zipper kinase)
- MPC2 (mitochondrial pyruvate carrier 2)
- NREP (neuronal regeneration related protein)
- NXT1 (nuclear transport factor 2 like export factor 1)
- PHGDH (phosphoglycerate dehydrogenase)
- POLG2 (DNA polymerase gamma 2, accessory subunit)
- PPIL2 (peptidylprolyl isomerase like 2)
- PTK2B (protein tyrosine kinase 2 beta)
- RNH1 (ribonuclease/angiogenin inhibitor 1)
- STIMATE (STIM activating enhancer)
- TMEM267 (transmembrane protein 267)
- YJU2 (YJU2 splicing factor homolog)
- ZNF287 (zinc finger protein 287)
- ZNF586 (zinc finger protein 586)

Down-regulated or lower (63):
- AAK1 (AP2 associated kinase 1)
- ABCA4 (ATP binding cassette subfamily A member 4)
- ALDH3A2 (aldehyde dehydrogenase 3 family member A2)
- AMN (amnion associated transmembrane protein)
- ARHGAP33 (Rho GTPase activating protein 33)
- ATF1 (activating transcription factor 1)
- ATP2B1 (ATPase plasma membrane Ca2+ transporting 1)
- BNIP3 (BCL2 interacting protein 3)
- BRD3OS (BRD3 opposite strand)
- CAPG (capping actin protein, gelsolin like)
- CFAP68 (cilia and flagella associated protein 68)
- COX7A2 (cytochrome c oxidase subunit 7A2)
- COX7B (cytochrome c oxidase subunit 7B)
- CXCL2 (C-X-C motif chemokine ligand 2)
- DDX31 (DEAD-box helicase 31)
- DKFZP434A062 (uncharacterized LOC26102)
- EDNRA (endothelin receptor type A)
- ENDOU (endonuclease, poly(U) specific)
- FBXO21 (F-box protein 21)
- GGCX (gamma-glutamyl carboxylase)
- HNRNPH3 (heterogeneous nuclear ribonucleoprotein H3)
- HUNK (hormonally up-regulated Neu-associated kinase)
- HUS1 (HUS1 checkpoint clamp component)
- ID3 (inhibitor of DNA binding 3)
- ID4 (inhibitor of DNA binding 4)
- IFNA14 (interferon alpha 14)
- ITGA5 (integrin subunit alpha 5)
- ITGA6 (integrin subunit alpha 6)
- ITGB5 (integrin subunit beta 5)
- ITPK1 (inositol-tetrakisphosphate 1-kinase)
- JAG2 (jagged canonical Notch ligand 2)
- KCTD12 (potassium channel tetramerization domain containing 12)
- KIAA0509
- KIAA0513 (KIAA0513)
- KRT31 (keratin 31)
- LDLRAP1 (low density lipoprotein receptor adaptor protein 1)
- LMX1B (LIM homeobox transcription factor 1 beta)
- MARS1 (methionyl-tRNA synthetase 1)
- MTMR1 (myotubularin related protein 1)
- NOX4 (NADPH oxidase 4)
- NPAS2 (neuronal PAS domain protein 2)
- NPM1 (nucleophosmin 1)
- NPM3 (nucleophosmin/nucleoplasmin 3)
- NPR2 (natriuretic peptide receptor 2)
- NRG1 (neuregulin 1)
- PRR14 (proline rich 14)
- PTGES (prostaglandin E synthase)
- RBPJ (recombination signal binding protein for immunoglobulin kappa J region)
- SYDE1 (synapse defective Rho GTPase activating protein 1)
- TAF6 (TATA-box binding protein associated factor 6)
- TCF20 (transcription factor 20)
- TLCD3A (TLC domain containing 3A)
- YRDC (yrdC N6-threonylcarbamoyltransferase domain containing)
- ZNF10 (zinc finger protein 10)
- ZNF783 (zinc finger protein 783)
- ZNF79 (zinc finger protein 79)
- ZNF821 (zinc finger protein 821)
- ZNHIT2 (zinc finger HIT-type containing 2)
- ZNHIT3 (zinc finger HIT-type containing 3)
- ZNHIT6 (zinc finger HIT-type containing 6)
- ZSCAN12 (zinc finger and SCAN domain containing 12)
- ZYX (zyxin)
- ZZEF1 (zinc finger ZZ-type and EF-hand domain containing 1)
